CPC020 PC3 24H-BRD-A83124583-10.0
Homo sapiens, Enrichr library LINCS L1000 Chem Pert

Set type: genes differentially expressed after treatment with a drug or compound
Resource: https://clue.io/

Up-regulated or higher (21):
APOE, C6orf62, C11orf71, ADH5, KRT5, TBC1D1, FGF14, DRD1, TAF1A, PTPN22, DNMT1, SMC1A, TRPM3, IGHM, ERLIN1, CACFD1, LILRB3, LINC00472, ITIH4, PMM2, PLPP1

Down-regulated or lower (26):
- ADD3 (adducin 3)
- ATG12 (autophagy related 12)
- ATXN2L (ataxin 2 like)
- AURKA (aurora kinase A)
- BABAM2 (BRISC and BRCA1 A complex member 2)
- CAPRIN1 (cell cycle associated protein 1)
- CCP110 (centriolar coiled-coil protein 110)
- CDK10 (cyclin dependent kinase 10)
- CLCNKB (chloride voltage-gated channel Kb)
- CLPP (caseinolytic mitochondrial matrix peptidase proteolytic subunit)
- CYLD (CYLD lysine 63 deubiquitinase)
- DEFB1 (defensin beta 1)
- ECEL1 (endothelin converting enzyme like 1)
- FBXL6 (F-box and leucine rich repeat protein 6)
- GPR161 (G protein-coupled receptor 161)
- GZMK (granzyme K)
- HNRNPL (heterogeneous nuclear ribonucleoprotein L)
- HTR3A (5-hydroxytryptamine receptor 3A)
- IFT74 (intraflagellar transport 74)
- MVB12B (multivesicular body subunit 12B)
- PAFAH1B3 (platelet activating factor acetylhydrolase 1b catalytic subunit 3)
- PLSCR1 (phospholipid scramblase 1)
- RAB11B (RAB11B, member RAS oncogene family)
- STX4 (syntaxin 4)
- ZNF787 (zinc finger protein 787)
- ZNHIT3 (zinc finger HIT-type containing 3)
